Organism: Homo sapiens
Source: Harmonizome dataset RummaGEO Gene Perturbation Signatures
Set type: gene perturbation
Association: gene-gene perturbation associations by differential expression of genes across RNA-seq samples from NCBI GEO
Measurement: gene expression by RNA-seq

Increased expression (902):
AADAC, ABCD4, ABCE1, ABHD10, ABHD16A, ABHD5, ACAD8, ACIN1, ACO1, ACOT9, ACSL5, ACTN1, ACTN4, ACTRT3, ADAMTSL1, ADARB1, ADGRG6, ADIRF, ADORA2B, ADRB1, ADRB2, AEN, AFAP1L1, AIF1L, AK1,
AKAP12, AKR1B10, AKR1E2, ALCAM, ALDH1A3, ALDH2, ALG5, AMIGO1, AMOTL2, AMPH, ANKRD50, ANLN, ANO10, ANTXR2, ANXA2, ANXA3, AP1M1, AP1M2, AP2B1, APBB1, APBB1IP, APLP2, ARAP1, ARAP2, ARCN1,
ARF4, ARF6, ARFRP1, ARHGAP18, ARHGAP19, ARHGAP20, ARHGAP21, ARHGAP22, ARHGAP23, ARHGAP29, ARHGAP32, ARHGAP42, ARHGDIA, ARHGDIB, ARHGEF1, ARHGEF26, ARHGEF28, ARL2, ARL4A, ARPC3, ARSJ, ASXL1, ATAD2, ATE1, ATL1,
ATL3, ATP1A3, ATP1B1, ATP2B1, ATP6V0A1, ATP6V0A2, AURKAIP1, B3GALNT1, B4GALT6, BAG6, BANF1, BAX, BCL2, BCL2A1, BCL2L1, BIRC2, BIRC3, BMP2, BMP8B, BRD2, BRIP1, BRPF3, BTBD7, BUB3, BYSL,
C10orf88, C14orf119, C1orf21, C4orf46, C5orf46, C6orf132, C6orf52, CA13, CACNA2D1, CALM1, CAPN2, CAPNS1, CASP3, CATSPERZ, CAV1, CAVIN1, CAVIN2, CCBE1, CCDC50, CCDC59, CCDC69, CCDC8, CCDC86, CCN2, CCNB1,
CCND1, CCNJL, CCNO, CCRL2, CD22, CD55, CD68, CDC5L, CDC6, CDCA4, CDCA5, CDCA7, CDCA7L, CDCP1, CDH12, CDH18, CDK1, CDK17, CDK2, CDKN2AIP, CELSR1, CENPU, CERK, CFAP45, CFH,
CFL2, CHCHD10, CHEK1, CHKA, CHRAC1, CHRNB1, CHST10, CHST11, CITED2, CKB, CLIC1, CLIP4, CLMB, CLTB, CMIP, CMTR1, CNDP2, CNKSR2, CNN3, CNTN1, COL13A1, COL8A1, COMMD3-BMI1, CORO1C, CORO2B,
COTL1, CPM, CPSF7, CRADD, CRY1, CSE1L, CSGALNACT2, CSPG4, CSTB, CTSH, CUL2, CUTA, CYB5A, CYP11A1, CYP26B1, DAB2, DACH1, DAPK1, DBNDD2, DCBLD2, DCTD, DDA1, DDB1, DDX10, DDX39A,
DDX3X, DDX55, DDX60L, DEK, DENR, DHX16, DHX34, DHX35, DIAPH3, DNAJB6, DNAJC1, DNAJC15, DNAJC5, DNAJC9, DNMBP, DOCK2, DOCK4, DOK6, DPF3, DPYD, DRAM1, DSG2, DUSP4, DUSP6, DUSP7,
DYSF, E2F7, EDIL3, EEA1, EEF1D, EEF1E1, EEF1G, EHD1, EHD4, EIF2B2, EIF2S1, EIF4A2, EIF6, ELL2, EMB, EMP1, EMP3, ENC1, ENOSF1, ENPP4, ENTPD3, EPHA2, EPHX4, ERBIN, EREG,
ESAM, ESF1, ESM1, ESRP2, ETFA, ETS1, EVI2A, EVI2B, EVPL, EXOC2, EXOSC8, EXOSC9, EXT1, EYA4, EZR, F2R, F2RL1, FADD, FADS2, FAM107B, FAM131A, FAM171A1, FAM184A, FAM24B, FANCA,
FANCE, FAU, FBL, FBP1, FCMR, FEN1, FER, FERMT2, FEZF1, FGFR4, FILIP1L, FKBP1A, FLNB, FLRT2, FMNL1, FNDC4, FOSL1, FOXD3, FRMD4A, FRMD6, FTSJ1, G0S2, GADD45GIP1, GALNT10, GALNT3,
GALNT5, GALNT6, GAS6, GCNT2, GFPT2, GINS4, GIT2, GJA1, GJA3, GJB2, GLOD4, GLRB, GMNN, GNAI1, GNE, GNG12, GNPDA1, GNPNAT1, GOLGA4, GPAT2, GPHRA, GPR17, GPRC5A, GPSM3, GRAMD2B,
GRID1, GRIK4, GSTO1, GTF2A1, GTPBP3, GTSE1, H1-0, H2AJ, H2AZ2, H3-3B, H3-7, HACD1, HAUS8, HBEGF, HDAC9, HEBP1, HELZ2, HERC4, HERC5, HGS, HHEX, HHIP, HLA-A, HLA-B, HLA-E,
HMGA1, HMGA2, HMGB2, HMSD, HNRNPF, HNRNPUL2, HS3ST1, HS6ST3, HSBP1L1, HSD17B12, HSPA14, HTR1F, HYI, ID4, IFFO2, IFI44, IFIT2, IFIT3, IFIT5, IFNLR1, IFT172, IGDCC4, IGFBP3, IGFBPL1, IL11,
IL18, IL1RAPL1, IL24, IL31RA, IL7, IMPDH2, IRAK3, IRS1, IRS2, ITGA6, ITGB2, ITPK1, ITPRID2, ITPRIP, JMJD8, KAT5, KAT6B, KCNAB2, KCNH8, KCTD10, KCTD12, KCTD20, KDSR, KHDRBS3, KHSRP,
KIAA0586, KIF11, KIF15, KIF20B, KIF23, KIF5B, KIF7, KIFC3, KIRREL3, KISS1, KLC3, KLF5, KLHL15, KMT5A, KRI1, KRR1, KTN1, KYNU, LAMA4, LAMC2, LARP4B, LASP1, LAYN, LGALS8, LHFPL6,
LINGO2, LIPE, LMNB2, LPAR1, LPIN2, LPXN, LRATD2, LRR1, LRRC20, LRRC61, LRRC8C, LSM6, LUC7L, LXN, LYAR, MACROH2A1, MADD, MAFF, MANBAL, MAP10, MAP2K3, MAP3K21, MAP4K5, MAPK13, MAPK14,
MAPK8, MAPKAPK3, MASTL, MCAM, MCFD2, MCM3, MCMBP, MCTP1, MCUB, MDK, MEA1, MECOM, MELK, MERTK, MESP1, METAP2, MICB, MICU2, MID2, MIS18BP1, MKKS, MKX, MLKL, MMP16, MMP24OS,
MPG, MPHOSPH6, MPP3, MRGBP, MRPL11, MRPL37, MRPL49, MRPS10, MSLN, MT1E, MTA2, MTCH1, MTCH2, MTCL1, MTHFD1, MYEOV, MYH3, MYL12B, MYO19, MYO1D, MYO5C, MYO6, MYOF, MYRF, NALCN,
NANP, NAP1L1, NBPF10, NBPF15, NBPF8, NCAM2, NCAPD3, NCEH1, NDFIP2, NDNF, NDP, NDUFS4, NEDD4L, NELFCD, NEO1, NFRKB, NIBAN2, NINL, NKX3-2, NMRAL1, NNT, NOL7, NOMO3, NOP14, NOP56,
NPY1R, NRG1, NRGN, NRTN, NSA2, NSUN7, NT5DC3, NT5E, NUDCD1, NUP210, NUP85, NXF1, OCIAD2, OCLN, ODAD2, OGFR, OGFRL1, OSBPL3, OSBPL8, OSBPL9, OSGEP, OSR1, OTUD4, OTULINL, P2RY2,
PALM2AKAP2, PAPSS2, PAQR5, PAQR7, PARD3B, PARP4, PATL1, PAWR, PBDC1, PBRM1, PCDH20, PCDH9, PCDHGA5, PCNT, PCOLCE2, PDCD6IP, PDE9A, PDGFC, PDHB, PDLIM5, PDZD8, PEAR1, PEBP1, PELO, PEX6,
PFKFB2, PFKP, PHACTR1, PHC2, PHF10, PHYHD1, PIK3CG, PITPNC1, PITPNM3, PKN1, PKN3, PKP2, PLA2G4A, PLAAT3, PLAUR, PLD5, PLEK2, PLK4, PLP2, PLS3, PM20D2, PNMA8A, PNN, POC1B, PODXL2,
POLE2, POLGARF, POLR1A, POLR1B, POU2F2, PPARG, PPFIA1, PPFIA2, PPIL1, PPM1E, PPM1F, PPP1CA, PPP1CC, PPP1R12A, PPP1R14B, PPP1R15A, PPP2R2C, PPP2R3C, PPP3CA, PPP4R1, PPP4R3A, PPP5C, PPP6R3, PPTC7, PPWD1,
PPY, PQBP1, PRDM8, PRDX2, PRDX3, PRG2, PRKAG2, PRKCE, PRKCZ, PRKG1, PRMT1, PRMT2, PRMT5, PRPF38B, PRSS12, PRSS3, PRTFDC1, PRXL2A, PSMC3, PSMC6, PSPC1, PTCD3, PTER, PTGER2, PTGS2,
PTPN1, PTPN2, PTPRM, PTPRN2, PTRH2, PTTG1IP, PTX3, PYCARD, QNG1, QTGAL, RAB1B, RAB35, RAB8A, RAD23A, RAI1, RAI14, RANBP9, RANGAP1, RASA3, RASEF, RASSF1, RBM3, RBM8A, REEP1, RELT,
REXO2, RFESD, RFTN1, RGS10, RHBDD1, RHOF, RIGI, RIMS1, RIN2, RIOX1, RNASEH2A, RND3, RNF10, RNF144B, RNF182, ROBO1, ROBO4, RPIA, RPL10A, RPL29, RPL36AL, RPL7L1, RPLP0, RPP25, RPS23,
RPS29, RPSA2, RPUSD1, RRAGD, RRBP1, RRP1B, RTRAF, RUNX1, RUSC2, SAE1, SAMD4A, SAMHD1, SATB2, SCCPDH, SCOC, SDC4, SDCBP, SEC23B, SELENOS, SEMA3A, SEMA3C, SEMA3D, SEMA7A, SERPINB8, SERTAD2,
SGCE, SH3D19, SHANK3, SHC3, SHISA2, SHISA3, SIK2, SIPA1, SIPA1L3, SIX2, SKA3, SLAIN1, SLC22A3, SLC25A24, SLC25A3, SLC25A4, SLC29A1, SLC29A2, SLC35F2, SLC36A4, SLC37A4, SLC38A4, SLC39A13, SLC39A8, SLC43A3,
SLC44A2, SLC8B1, SLCO1B3, SLF2, SLFN13, SLK, SLTM, SLX9, SMARCA1, SMC3, SMG9, SMIM13, SMIM31, SMURF2, SNX6, SOCS3, SP140, SPANXB1, SPCS3, SPINT2, SPIRE1, SPNS2, SPRY1, SPRY2, SQOR,
SRF, SRGN, SRPK1, SRSF4, SRSF9, SSRP1, ST6GALNAC3, STAM, STAMBP, STAMBPL1, STK38, STK40, STMN1, STPG1, STRIP2, STX3, SUMO2, SUPT16H, SYCP2L, SYDE1, SYNE3, TACC1, TACSTD2, TAF4B, TAF7,
TAF8, TAOK3, TAX1BP3, TC2N, TCEA3, TCF19, TCFL5, TEAD4, TEX30, TFE3, TFPI2, TGFBR2, TGIF2, TGM2, THYN1, TIPIN, TMEM109, TMEM123, TMEM154, TMEM156, TMEM171, TMEM216, TMEM71, TMPO, TMTC2,
TNFRSF10D, TNFRSF11A, TNFRSF12A, TNFRSF1B, TNFSF12, TNPO2, TOMM34, TOMM40, TOMM6, TPD52L2, TPM4, TRERF1, TRIM25, TRIML2, TRIR, TRMT5, TRMU, TSPAN12, TSPAN14, TTC27, TTC38, U2AF1, UBASH3B, UBE2G2, UBE2N,
UCHL3, UCKL1, UCP2, UNC13D, UNG, UQCC1, USP1, USP39, USP44, USP53, UTP18, VARS2, VEGFC, VEPH1, VPS29, VRK1, VSTM1, VSTM2L, WDHD1, WDR1, WNK3, WRNIP1, WWC3, WWOX, XAGE1A,
XIRP2, XKR8, XKR9, YAP1, YY1, ZC3H12C, ZC3H14, ZC3HAV1L, ZDHHC5, ZFP91, ZFYVE28, ZNF100, ZNF114, ZNF185, ZNF22, ZNF43, ZNF438, ZNF488, ZNF492, ZNF512B, ZNF518A, ZNF736, ZNF90, ZNF98, ZSWIM6,
ZWINT, ZYG11A

Decreased expression (696):
OR51B4, FCRLA, DLL3, FHAD1, TUBB2A, FGFR3, TIMMDC1, FSD1, TDRD15, BCKDHA, TBX10, ZNF704, MPV17, SYT12, GYG1, NCOA1, MARVELD1, ZMYM3, ZNF883, TOX4, KIAA1549L, IRX4, NYNRIN, ARFIP2, KCNMA1,
NNMT, ANK1, LITAF, IL21R, OLIG2, TPM2, DISP3, SERPINH1, EFNB1, ST3GAL5, ZNF229, HAND2, ATP5PO, MAP3K7, DNAH8, RIC8A, GYPC, SLCO6A1, OXGR1, NKX2-2, ACAA2, HOXA4, SMIM10, TSC22D3, VPS39,
IL1R1, KLHL9, RNF141, ALPK2, GLUL, ALDH1L1, C1D, LAMP2, CHID1, PCDHGB4, LRFN1, RCN1, C6orf120, GASK1A, CES2, TRO, PCK2, GALNT8, KLK15, TEX13C, DPYSL4, INTS1, CNTLN, AMFR, NIPSNAP1,
VASH1, RNPEP, NKX2-5, ALDH1L2, CACNB3, FOXF1, WASHC5, ATG10, RPL7, CYP4F12, CD276, SOX11, TCTN1, PAX2, SHC1, ADD2, RPS20, FURIN, RBL2, RARS2, CHD3, VCX, HOXC11, SLC25A37, TMEM9,
DNAJC22, RNF43, ZDHHC13, RHBDD2, FUCA2, MKRN1, MTAP, IDH1, CD109, RYR2, TENM2, JCAD, PASD1, CCPG1, NCAM1, SPATA31C2, ZBED1, TM7SF3, AP2A2, ZIC5, SREBF1, GAGE10, KIAA0930, APOBEC3G, GRHL1,
GLG1, CHPF, HPS5, NFATC4, TRIM58, CTR9, PPIC, MTFR1, PTPRA, HOXA1, TAGLN2, GGH, SLC5A12, SENP6, BIN1, SQLE, VCX2, TNFRSF1A, BNC2, LMAN2, VCX3A, P3H4, ST3GAL2, PHGDH, SLC9D1,
SCARB1, FZD7, CD151, FAM178B, MLLT11, ANPEP, POPDC1, CHRNA9, ENTREP3, SH3PXD2B, SHISA4, HOXD10, EFR3B, DNM1, PLA2G3, MDH2, FOCAD, MSX1, STRA6, C14orf132, RIPPLY2, DENND5A, DLX1, TALDO1, TRPM6,
MAPT, BST2, SLC6A8, HBG2, CT45A10, ULBP1, PTPRS, CCDC34, POU3F3, TMLHE, RNF157, EPHX1, CTSZ, CLSTN3, LRP11, OR3A1, HSPB8, PELP1, NBPF6, PNMA5, SLC16A1, LRRC41, RAB6B, NLRP4, PKDCC,
PHKB, RHOXF2, RETREG2, BET1L, PREX1, TMT1B, DBI, VCX3B, SSR2, MFHAS1, TYW1B, EPHB4, SLC22A23, TFF3, PRAG1, PDK3, HPSE2, SPESP1, SV2A, NDUFA13, IL32, NXPH4, P3H3, GRINA, BRSK2,
HHIPL2, IFI30, JPH4, TMT1A, SPATA22, KCNH5, GLI2, VDAC2, SCD, MTMR9, MAGEA1, CHD7, ERG, SH3TC1, PXMP4, SLC38A10, PPL, IFITM3, NSMCE2, PNKD, DLX2, GFOD2, SURF1, GSN, SNX14,
PARVA, BCL2L11, MAGEA11, C5orf58, SPIDR, CHD4, NUCB1, OR51B5, KCTD18, CYP4X1, RPL39, LPCAT3, HOXC9, GAB4, GAGE12G, C8orf88, SFMBT2, MAGEA3, STEAP3, SDC1, CNOT11, FAM78A, SCN2A, RTN4RL2, HOXA2,
BGN, PTPRU, MDFI, TSHZ3, ESPNL, ATP6V1A, FLVCR2, IRAK1BP1, PCDHA4, CDK20, KCTD15, ITGA5, RARRES2, GALNT2, SIRPA, NDUFS2, TSPAN4, TLX1, CHRFAM7A, KCNA6, XPC, PAGE2B, NUPR1, RNF212, ZIC4,
MAP4K4, SLC44A5, STC2, GPC1, ARHGEF25, PLA2G15, TBX2, PCED1B, ABCB7, WASF1, UGGT1, ERAP2, SDF4, QPRT, SPNS1, STAU2, ZC3H6, PSMA1, CRIP2, PLBD1, ARFGEF1, PDIA6, CPPED1, FSTL1, CPT2,
BRD3OS, PCOLCE, LIMS1, SNRPN, GSTO2, CD44, MAPK11, IGF2R, HOXA9, KCNJ15, RPLP2, CALD1, REPIN1, CARS1, NDN, STIM1, APMAP, SLC12A8, MYORG, TOM1L1, LAMC1, CYP4F11, HOXD13, PCDHB16, TNKS,
RALB, FOXR2, CLEC2L, SPECC1, AVPR1A, SALL1, IL23R, HBE1, NDRG2, PGAP4, DLX6, FUOM, MAGEA2, PSD4, SSBP2, ARHGAP28, CD164, MCCC2, STK32B, IGFBP2, KLF7, SARM1, CLSTN1, PLXNB1, EXT2,
POTEF, FANCF, MOGS, PSMD13, SLC15A2, SPATA31C1, CDH13, HS3ST3A1, TMEM127, PARVB, EBF1, TAF10, CALU, IMPDH1, SCUBE1, PLXNA4, RPS6KC1, SLC29A4, TNFRSF8, CXorf49B, ADAM12, GAGE13, IFFO1, P4HA2, AGO1,
FBLN1, GOLM1, NKX2-6, BMP7, TBC1D16, RNF187, SMUG1, HMOX1, SLC1A4, NF1, HOXA5, TEX13A, ARID1B, ABCB6, RGPD1, IGSF3, CXXC5, AGAP2, BCDIN3D, PTGFRN, ATP5ME, ZNHIT1, GPAA1, RALGAPA2, OSTM1,
NXF2, RFLNB, DDX53, M6PR, FAM199X, MAGEC2, TATDN1, CACNA2D3, TMEM129, DBNDD1, PIEZO2, CALHM2, PPP1R16B, NAP1L2, POGLUT2, AARS1, LIN28B, PLOD1, HMMR, MMP2, HEY2, DMRTA1, LZTS1, TNFRSF9, NXF2B,
RIPK3, LHX1, TAF12, FMR1NB, CNTN3, RB1CC1, SEL1L3, CLASP1, KCNG1, ID1, ID3, HPX, RNASEH1, IRX3, ASAH1, COX5B, ETFB, CHI3L2, THY1, ABCC2, NAA11, SLC35B4, ZC4H2, ZNF558, DKK3,
LDAH, MRC2, COPB2, PIGS, ZNF280A, PCDHGC5, LY6E, TUBB2B, RNF17, HOXA10, CCZ1B, HOXD11, MUC15, SLC25A43, CT55, PTMS, PRSS21, ATP9A, ADAMTSL2, PJA1, CYREN, PHF21B, GRAMD1B, BTBD17, LAPTM4B,
TWIST2, AP2M1, PPIAP39, COQ9, TXNDC12, PFN2, FAM3B, USP19, B4GALT4, CTAG2, MPZL3, XYLT2, GATD1, LANCL1, DOK4, CDKN2A, NETO2, TRPV2, ADAM17, NOMO1, L1TD1, GAGE2E, SELENOM, ORAI2, TRIM7,
LAMB1, P3H1, NALF2, PLOD3, UBL4A, BCAN, MAGEC1, ZDHHC12, PGRMC1, GJD3, FCGBP, LY6K, LGR4, FSCN1, MBTPS1, FLII, CDH2, EGFLAM, ORC3, RPS13, RPRM, NCR3LG1, COPA, HOXC10, OXLD1,
SLC35E2B, NTN1, ITM2C, TRPA1, CPNE2, C11orf21, HOMER2, PTPN20, LOC102724560, USP47, LUZP4, GPRC5C, RNASE1, CSMD1, SCARB2, RPN1, ANTXR1, HES6, OR2C3, PLCB2, PNPLA2, PCDHGC3, OPN5, C1orf94, PIGT,
FOXD1, EDARADD, CTXN1, ALX4, CSAG3, PRR5L, JAKMIP3, MRAS, SYCE1, ATP7A, ERMP1, FNDC3B, FMO3, NCSTN, THPO, TUBA3E, EEF2, NLRX1, THBS3, PAGE1, TTYH3, TNIK, PM20D1, RBM46, EVA1B,
NDUFB9, RHOB, DZIP1, SNURF, EDA2R, CTSB, DDR2, EXOC4, DLX5, MEGF8, MXRA8, IL13RA1, RPE65, TSC2, SLC30A8, WT1, MAGEA9, PTCH1, TCEA1, NCOA2, CD5, MAGED1, ZIC1, SEMA4F, FAM234A,
TMEM37, ELFN1, RAB2A, GAGE1, VASN, ATG9A, CRTAP, TYW2, DEAF1, MGMT, FBXO25, MRPS21, GAGE2A, SULT1A1, ADCY7, NUCB2, ATN1, INHBE, RMDN1, TUSC3, COX7A2, OR2W3, HOXA3, EML4, ADCK1,
DDOST, MAGEB1, PHRF1, XG, B4GALNT1, CFHR4, TENM1, RNF216, XAGE5, IRX2, ITFG1, ARHGEF5, GBA3, PICK1, CYP4F2, PDIA4, KREMEN1, GATA4, NCALD, BUD23, SLC9B2, GIMAP6, SUN2, GSTT1, ZNF532,
CSMD2, POTEI, CECR2, CCDC33, ADAM22, PON2, HIP1, TUBA3C, ENKD1, LYPLA1, RPL10L, NUP62CL, ATOH8, ANGPT1, CD81, GTSF1, TSPAN32, FKBP10, LRRC17, COL1A2, PKP3

Gene set: GSE148657_2_v_0_cd44_human
cd44 wt hs578t rep cell line breast cancer status wild type vs cd44 ko mda mb 231 rep cell line breast cancer status knockout (RummaGEO, )
Study: GSE148657
Link: https://rummageo.com/term-search?q=GSE148657
